Gene set: Inflammasome Impaired Health Psoriasis GSE147339 1
Species: Homo sapiens
Database: Enrichr library RNAseq Automatic GEO Signatures Human
Study: GSE147339
Set type: genes differentially expressed between conditions of a GEO RNA-seq study

Up-regulated or higher (250):
AC011043.1, ADAMTS17, ADCY3, ADM2, AFF1, AHI1, ALDH18A1, ALPL, ANXA5, AP1M2, AP3M2, APBB3, ASAP3, ATF6, ATP2B4, BAG3, BCL2L11, BCL3, BCRP2, C1orf216, C1QA, C1QB, C1QTNF3-AMACR, CASP5, CAST,
CBR1, CCDC134, CCDC71L, CCR1, CD274, CD55, CDC42EP3, CDKN1A, CEP170B, CFAP157, CHSY1, CISH, CLEC18A, CMTM8, CRABP2, CRIP1, CROCCP2, CRTC3, CSRNP1, CTD-3088G3.8, CTD-3148I10.9, CYP2D7, DAXX, DDX11L1, DHRS13,
DMWD, DNAH17, DOCK4, DRICH1, ECM1, EHD4, EMG1, ENDOD1, ERI1, FAAH2, FAM174B, FAM20C, FAM222B, FBXO34, FCGR1A, FCGR1BP, FDX1P1, FKBP7, FLT1P1, FTH1P11, GALK1, GAS6, GP5, GPC1, GPHN,
GPX7, GRAMD1A, GRHPR, GTF2H2, H2BC12L, H2BC8, HPCAL4, HSPA1B, IER5L, IFITM3, IFT56, IL1B, IL4R, INTS10, IQCN, IRS1, ISM1, JAM3, JUNB, KHK, KIAA0040, KIF3C, KREMEN1, KRTCAP3, L1TD1,
LAIR1, LENG9, LGALS8, LGALSL, LILRA6, LILRB1, LIMK1, LIMK2, LIMS2, LMNB1, LOC102724594, LONRF3, LOXL1, LPCAT3, LPCAT4, MACF1, MAGI3, MAPK11, METTL2A, MICB, MIOX, MMP11, MMP19, MSL3, MST1P2,
MTHFD1L, MUC1, MYCBPAP, MYD88, MYO18A, NBL1, NBPF1, NBPF15, NEFH, NEFL, NFKB1, NIBAN1, NKD1, NMT2, NT5C3B, OSM, PDK2, PEDS1-UBE2V1, PFKFB3, PFKP, PGS1, PHF13, PHF21A, PIM1, PIM2,
PIM3, PIP5K1A, PLA2G15, PLBD2, PLEC, PNMA1, PPP1R3B, PRKAR1B, PRKCA, PROK2, PRR22, PXMP2, RAB11FIP5, RAB39B, RAB43, RECQL4, RP11-33B1.1, RP11-435I10.4, SACK1H, SBNO2, SDHAF3, SDHAP3, SEPTIN4, SERPINA10, SH3BP5,
SIRAL2, SIRPG, SIT1, SLC16A13, SLC2A1, SLC2A3, SLC38A6, SLC39A13, SLC39A8, SLC3A1, SLC46A3, SOCS3, SORCS3, SPOCD1, SPSB1, SRF, ST3GAL4, STAMBPL1, STAT5A, STAT5B, STING1, STRCP1, STX2, STXBP1, SUSD4,
SYT11, TBXA2R, TECPR2, THOP1, TIFA, TLCD2, TLR10, TLR5, TMCC2, TMEM144, TMEM158, TMEM185B, TMEM204, TMEM260, TNF, TNNC2, TRAV13-1, TRAV20, TRAV22, TRAV26-1, TRAV3, TRBV12-4, TRBV19, TRBV6-6, TRBV7-6,
TRBV9, TREML3P, TREML4, TRIM25, TRIM46, TRIM9, TRIP10, TSPAN18, TSPAN3, UBQLN2, UBR7, UPP1, USP13, VAV3, VPS9D1, ZC3HAV1, ZDHHC9, ZFP36, ZFP36L1, ZNF239, ZNF250, ZNF284, ZNF319, ZNF429, ZNF575

Down-regulated or lower (250):
AC083899.3, ADCK1, ADCY4, ADGRE3, ADK, AFF2, AGAP14P, ALCAM, ALDH1A1, ALOX15B, ANGPT1, AOAH, AOC3, ARAP3, ARL6IP1, ARRB1, ASAH1, ASF1B, ATP6V0A1, BATF3, BCAT1, C11orf21, C1DP1, C2CD2L, C5AR2,
CACNA2D3, CACNB4, CARS2, CATSPERH, CBX3P2, CBX8, CCDC121, CCDC125, CCDC170, CCN3, CCR3, CCT6B, CCZ1B, CD160, CD1D, CD302, CD33, CD86, CDH2, CDK5R1, CDKN2B, CENPQ, CENPU, CEP44, CERKL,
CH17-60O17.5, CHAD, CHRNA7, CLEC10A, CLEC18C, CLEC4E, CLEC9A, CLECL1, CLK4, COL9A2, COLGALT2, COMMD10, COQ2, CPM, CRACDL, CSF1R, CTSS, CXCL1, CXCL8, CYP27A1, CYP4F3, DAPK1, DDX43, DGAT1, DGKG,
DLEU7, DNASE1L3, DSN1, DTX4, ECHDC3, EIF3C, EP400P1, EPN2, EPOR, FAM204A, FLT3, FLVCR1, FNTB, FUCA1, GDAP2, GHRL, GINM1, GLIPR1, GOLGA8J, GPD2, GPX3, GRAMD1C, GREB1, GRHL1, GSAP,
GXYLT1, HBEGF, HEATR5A, HECW2, HK2, HSPBAP1, IER3, IGHV3-30, IGLV7-43, IL18, KIAA0319L, KIAA0513, KIR2DL4, KIT, KLHDC2, KLHDC8B, KLHL8, LILRA1, LLNLR-271C9.1, LPCAT1, LRP3, LRRC57, LRRC74BNL, LY86, MAGT1,
MAP3K15, MAP7, MARVELD1, MAST3, MDM2, MFN2, MFSD2A, MGAT4C, MGST2, MPEG1, MRE11, MROH7-TTC4, MTIF2, MTMR7, NAAA, NAP1L5, NAPRT, NARS1, NDUFV2P1, NECTIN1, NEURL1, NHS, NIPSNAP2, NOMO1, NUDT16L2P,
NUDT3, NUDT6, ORM1, PABPN1L, PAPSS2, PAQR7, PDE8B, PI4KAP1, PICK1, PKD2, PLA2G7, PNMA6A, PPIP5K2, PRORSD1P, PTGES, RAB37, RAB44, RABGAP1L, RBBP5, RELL1, RP11-10O17.1, RP11-111K18.1, RP11-1212A22.1, RP11-286N22.8, RP11-308D16.2,
RP11-321E2.5, RP11-358L22.2, RP11-435F17.3, RP11-44F14.1, RP11-552F3.12, RP11-665C16.9, RPGRIP1, RPS6KA5, S100Z, SEMA3C, SEMA4D, SIAH1, SLC22A15, SLC28A3, SLC2A9, SLC35E3, SLC36A4, SLC5A9, SLC7A7, SMAP2, SMPDL3B, SMS, SOAT2, SPAG1, SPATA6,
SPECC1, SPINT1, SPP1, SRPK2, STS, SUSD2, SYCP2L, SYTL3, TACSTD2, TAF13, TAFA2, TBC1D30, TDRD6, THAP6, TIAM2, TIGD3, TMCC1, TMEM191B, TMEM191C, TMEM273, TMEM63C, TNFAIP2, TPCN2, TPST1, TRAPPC2B,
TRIM24, TRMO, TRPM4, TXNDC16, U2AF1, USP48, USP49, VEGFA, VPS41, ZBTB16, ZFAND2A, ZFP36L2, ZFP69, ZG16B, ZNF154, ZNF223, ZNF33A, ZNF354A, ZNF491, ZNF543, ZNF616, ZNF701, ZNF788P, ZNF969P, ZYG11B
